Organism: Homo sapiens
Source: Harmonizome dataset LINCS L1000 CMAP CRISPR Knockout Consensus Signatures
Set type: gene perturbation
Association: gene-gene associations by differential expression of gene A following perturbation of gene B
Measurement: gene expression by L1000 assay

Increased expression (248):
SSBP2 KRT19 PDGFC FBLN1 PMP22 PPP1R3C AKR7A2 RANBP1 CNN3 IGFBP5 PRKAR2B CHKB ASPN PLCB1 PLPP3 CLU G0S2 HOXB2 IDO1 KIF20A TPSAB1 NUSAP1 CXCL9 PFN2 CCL2
ALOX5 PAFAH1B1 MEIS2 ID1 PBX1 MRPL12 PDGFRA ITGAE ABCB6 KANK2 APOBEC3G DLEU1 NTS CETN2 CRIP2 LUM ELN PCOLCE2 FAM3C SNX7 NID1 EFEMP1 TMEM158 RPA3 SLC37A4
COL5A2 DPYD DCLK1 TBL1X MRTFB CPB1 NADK PLOD2 WASHC4 MAGEA3 CFD LBR LOXL1 NOTCH2 SLC6A8 RRS1 COL6A3 SAP30 SERPINF1 H1-2 AKR1C3 RALB TSPAN12 PCP4 CDC42EP3
BAD MAD2L1 ADARB1 AKR7A3 PSMA2 FGG CYP1B1 SOCS5 ANP32E CD9 DBF4 DCP2 NR2F1 SLC14A1 ID2 PSRC1 MIOS NDUFA6 HMGN5 KIF18B NXN APOB CPA3 DLK1 BNIP3
MFAP4 AEBP1 GNG11 PAK1IP1 JCHAIN RXRA ESPL1 KDM3B TMEM14A CRISP3 E2F8 MSANTD2 HMGB3 DNAJA3 FGFR3 COL6A2 PI4KA DPYSL3 GET1 DDR2 RHOB ENO2 ITGB3BP HMGN3 RPS5
FRZB HMGB2 RERE TXLNA ID4 POLR2L COPS4 HLTF TMEM126B GBE1 MAGED1 S100A4 VPS72 HMGN4 TGFB1 LRRC17 NPC1 METRN HADHA LGR4 HIC2 PDCD10 GNA11 SRC COX7B
ADAM9 AURKB RACGAP1 FERMT2 TBC1D16 TIMP3 DDX46 IGFBP1 TNS3 PPP3CB ACO1 TEX30 DCN COMMD10 CAPZA2 SMYD3 CSRP3 PLD3 MMP2 PHACTR2 COLEC12 LMNB2 AKT1 TMEM106C STON1
SMARCD3 RBX1 NACC2 WT1 NCKAP1 SEC24A MFF CELSR1 OIP5 LRRC15 SNRNP40 THOC6 DYNLT1 FBXO5 CRLF1 SEC23A SNX10 EPHX1 COL5A1 NCAPD3 MXRA7 CTNNAL1 TMX4 TMSB15A CYFIP2
CLIP3 AURKA NREP CCNF PEG10 SLC24A3 SAR1B SMCHD1 ANXA5 TM7SF2 PTGER3 PAXIP1 DDAH1 GABBR1 GMPR ACACA FXYD1 GTF2A2 PPL SGMS1 RRM2 COL1A2 SNAP29 ZEB1 VBP1
AUTS2 ABCD3 LSM6 EHMT2 CENPM BAG2 UBL3 FKBP1B DPT GARS1 SLC25A1 CAMK1 KIF11 DCXR CILP TXNDC9 ATXN10 TRAPPC4 CEP55 FNBP1L PPP3CA HHEX TRIM13

Decreased expression (250):
CXCL8 TNFAIP3 IFI27 MX1 IFIT1 KLK10 EDN3 SGK1 CXCL5 OXA1L ISG15 CRABP1 TNFRSF10B KRT14 CDKN1A SLC4A4 KLF6 TCIM FCGBP F2RL1 HMGCS1 MVP CA2 HERC6 CLTB
LAMC2 SERPINB5 TFF1 AREG FABP7 HSPA2 BMP2 IFITM1 OPHN1 MMP7 PROM1 SLC12A2 ASS1 ATF3 FOSB LGALS4 PLAUR ABLIM1 DSG1 KLF4 XPO7 TRIM22 ZMAT3 LEFTY1 UGT2B28
MUC2 ISG20 LCN2 HSPA1A RAB11FIP1 SLC26A3 SEL1L3 CEACAM7 TSPAN8 RNF167 HMOX1 WIPI1 PDZK1IP1 MTUS1 CTSS CRYAB NFKBIA EFNA1 RETREG1 IFI44L AQP1 TMED9 SPINK4 KLK11 LINC00623
IER3 TARBP1 RARRES1 ALCAM PADI2 GPA33 CXCL14 MCL1 BAX SPRY4 KLK6 BCAS1 SLC1A1 IFIT3 CXCL1 PLLP KLK5 RELB LAMP3 IFIH1 KLF5 IFI6 AKIRIN1 ABCB1 POLDIP2
MKNK2 TRIM29 AKR1B10 CRK FOXG1 COX4I1 INHBA FGF1 RNASET2 TPBG ABCA8 MAP1LC3B FA2H EEF1D DSC2 PABPC3 NEAT1 OAS2 TNIP1 ANXA1 SP110 LIPG SPRED2 SCD5 PTPRE
HIGD2A MGLL CYB5R2 GALNT6 BEX3 CNTN1 ATP10B CXCL2 PMP2 GSTP1 FGFBP1 STK10 LRP4 CLIP2 CEMIP CLDN8 MYO1E PELI1 HBEGF GOLGA8H ITM2C S100A7 SIK1 RASSF2 IL32
TNNC1 PIP IL1A KRT81 ELOVL1 UBE2L6 JUP CD55 DDX60 TCF7 IL1R2 HSP90AA1 TAC1 AP1S1 SEMA5A SRSF5 DSG3 PLA2G4C MS4A12 OLFML2A HEY1 PTHLH ETFB S100A11 FAR2
KLK7 OXTR AHNAK CXCL6 IFI44 MCM2 DUSP4 SLC7A11 ARID4A FXR1 SLC67A1 SARAF GPX2 PSMB8 TOMM20 KLHL24 ZYX SPRR1B STX16 NTRK2 MYBPC1 AOC1 PRSS8 NT5E IPO7
MARCHF6 EIF4EBP1 KRT6B HSPA5 BMP7 TSPAN3 PRR5L SOX10 GAL EGR2 COL17A1 KRT17 MAP7 LEPROT CYBA LGALS13 YPEL5 KHDRBS3 CCL20 LAT2 TMBIM1 OAS1 ALDH7A1 VDAC2 PABPC4
GSTK1 IGBP1 SLC2A10 ANO1 CAPN3 IRF6 MAB21L2 LAMA3 RIGI RGCC AQP8 CXADR APOLD1 SLC39A8 HSPD1 NPM1 KIF1A IFITM3 BAALC PMEPA1 RAPGEF5 FBXW7 SQSTM1 RAD23B DEFB4A

Gene set: CRLF2
cytokine receptor-like factor 2. This gene encodes a member of the type I cytokine receptor family. The encoded protein is a receptor for thymic stromal lymphopoietin (TSLP). Together with the interleukin 7 receptor (IL7R), the encoded protein and TSLP activate STAT3, STAT5, and JAK2 pathways, which control processes such as cell proliferation and development of the hematopoietic system. Rearrangement of this gene with immunoglobulin heavy chain gene (IGH) on chromosome 14, or with P2Y purinoceptor 8 gene (P2RY8) on the same X or Y chromosomes is associated with B-progenitor acute lymphoblastic leukemia (ALL) and Down syndrome ALL. Alternatively spliced transcript variants have been found for this gene. [provided by RefSeq, Sep 2014] (NCBI Entrez Gene Database, 64109)
Link: https://ncbi.nlm.nih.gov/gene/64109
